Organism: Homo sapiens
Source: Harmonizome dataset Tahoe Therapeutics Tahoe 100M Perturbation Atlas
Set type: drug perturbation
Association: gene-drug perturbation associations by differential expression of gene following drug perturbation
Measurement: gene expression by RNA-seq

Increased expression (100):
- GBE1 (1,4-alpha-glucan branching enzyme 1)
- IGFBP3 (insulin like growth factor binding protein 3)
- RPS4X (ribosomal protein S4 X-linked)
- ERRFI1 (ERBB receptor feedback inhibitor 1)
- FLNB (filamin B)
- HSPA8 (heat shock protein family A (Hsp70) member 8)
- PRELID2 (PRELI domain containing 2)
- MXI1 (MAX interactor 1, dimerization protein)
- CCL5 (C-C motif chemokine ligand 5)
- SPAG9 (sperm associated antigen 9)
- MORF4L2 (mortality factor 4 like 2)
- MDM2 (MDM2 proto-oncogene)
- NAMPT (nicotinamide phosphoribosyltransferase)
- UBAP2L (ubiquitin associated protein 2 like)
- DDIT4 (DNA damage inducible transcript 4)
- APP (amyloid beta precursor protein)
- SCD (stearoyl-CoA desaturase)
- ARRDC3 (arrestin domain containing 3)
- EEF1A1 (eukaryotic translation elongation factor 1 alpha 1)
- CTBP2 (C-terminal binding protein 2)
- SPTBN1 (spectrin beta, non-erythrocytic 1)
- YWHAG (tyrosine 3-monooxygenase/tryptophan 5-monooxygenase activation protein gamma)
- BZW1 (basic leucine zipper and W2 domains 1)
- NUP58 (nucleoporin 58)
- BIRC6 (baculoviral IAP repeat containing 6)
- AGFG1 (ArfGAP with FG repeats 1)
- FAM13A (family with sequence similarity 13 member A)
- DDX3Y (DEAD-box helicase 3 Y-linked)
- LDHA (lactate dehydrogenase A)
- NACA (nascent polypeptide associated complex subunit alpha)
- NPM1 (nucleophosmin 1)
- CAMTA1 (calmodulin binding transcription activator 1)
- NONO (non-POU domain containing octamer binding)
- KDM3A (lysine demethylase 3A)
- EIF4H (eukaryotic translation initiation factor 4H)
- TBC1D22A (TBC1 domain family member 22A)
- PRRC2C (proline rich coiled-coil 2C)
- FLNA (filamin A)
- SUCO (SUN domain containing ossification factor)
- RPS2 (ribosomal protein S2)
- SLC16A6 (solute carrier family 16 member 6)
- UBQLN1 (ubiquilin 1)
- SFTPA2 (surfactant protein A2)
- EZR (ezrin)
- DNER (delta/notch like EGF repeat containing)
- CXCL8 (C-X-C motif chemokine ligand 8)
- EIF3A (eukaryotic translation initiation factor 3 subunit A)
- EFNA1 (ephrin A1)
- NFE2L1 (NFE2 like bZIP transcription factor 1)
- MGAT5 (alpha-1,6-mannosylglycoprotein 6-beta-N-acetylglucosaminyltransferase)
- RPS12 (ribosomal protein S12)
- FUS (FUS DNA/RNA binding protein)
- SQSTM1 (sequestosome 1)
- ANKRD11 (ankyrin repeat domain 11)
- LPCAT1 (lysophosphatidylcholine acyltransferase 1)
- ZMIZ1 (zinc finger MIZ-type containing 1)
- HOOK2 (hook microtubule tethering protein 2)
- USP34 (ubiquitin specific peptidase 34)
- HELZ (helicase with zinc finger)
- NDRG1 (N-myc downstream regulated 1)
- HSPA9 (heat shock protein family A (Hsp70) member 9)
- HIF1A (hypoxia inducible factor 1 subunit alpha)
- RSRC2 (arginine and serine rich coiled-coil 2)
- BHLHE40 (basic helix-loop-helix family member e40)
- CTNNB1 (catenin beta 1)
- SURF4 (surfeit 4)
- ZFC3H1 (zinc finger C3H1-type containing)
- NGLY1 (N-glycanase 1)
- BTAF1 (B-TFIID TATA-box binding protein associated factor 1)
- ZNF292 (zinc finger protein 292)
- TMED2 (transmembrane p24 trafficking protein 2)
- SET (SET nuclear proto-oncogene)
- UBR4 (ubiquitin protein ligase E3 component n-recognin 4)
- TNFAIP3 (TNF alpha induced protein 3)
- HNRNPU (heterogeneous nuclear ribonucleoprotein U)
- HNRNPA3 (heterogeneous nuclear ribonucleoprotein A3)
- CEP95 (centrosomal protein 95)
- TNIP1 (TNFAIP3 interacting protein 1)
- RABGEF1 (RAB guanine nucleotide exchange factor 1)
- ACBD3 (acyl-CoA binding domain containing 3)
- TENM2 (teneurin transmembrane protein 2)
- RACK1 (receptor for activated C kinase 1)
- SERINC1 (serine incorporator 1)
- PAIP2 (poly(A) binding protein interacting protein 2)
- LUC7L3 (LUC7 like 3 pre-mRNA splicing factor)
- SPTAN1 (spectrin alpha, non-erythrocytic 1)
- ANXA5 (annexin A5)
- ARGLU1 (arginine and glutamate rich 1)
- HYCC1 (hyccin PI4KA lipid kinase complex subunit 1)
- PPFIA4 (PPFI scaffold protein A4)
- NOP58 (NOP58 ribonucleoprotein)
- WSB1 (WD repeat and SOCS box containing 1)
- ASCC3 (activating signal cointegrator 1 complex subunit 3)
- HIVEP2 (HIVEP zinc finger 2)
- ZC3H11A (zinc finger CCCH-type containing 11A)
- STAT3 (signal transducer and activator of transcription 3)
- FAM168B (family with sequence similarity 168 member B)
- ANGPTL4 (angiopoietin like 4)
- ANKRD10 (ankyrin repeat domain 10)
- SRP14 (signal recognition particle 14)

Decreased expression (100):
- PDE4D (phosphodiesterase 4D)
- GAPDH (glyceraldehyde-3-phosphate dehydrogenase)
- CD55 (CD55 molecule (Cromer blood group))
- GDA (guanine deaminase)
- COL5A2 (collagen type V alpha 2 chain)
- PSD3 (pleckstrin and Sec7 domain containing 3)
- CDH11 (cadherin 11)
- PDLIM5 (PDZ and LIM domain 5)
- ASPH (aspartate beta-hydroxylase)
- HSP90B1 (heat shock protein 90 beta family member 1)
- CYP1B1 (cytochrome P450 family 1 subfamily B member 1)
- DST (dystonin)
- EFNA5 (ephrin A5)
- SPOCK1 (SPARC (osteonectin), cwcv and kazal like domains proteoglycan 1)
- POTEF (POTE ankyrin domain family member F)
- VIM (vimentin)
- SLC7A11 (solute carrier family 7 member 11)
- COL8A1 (collagen type VIII alpha 1 chain)
- KYNU (kynureninase)
- TXNRD1 (thioredoxin reductase 1)
- SMYD3 (SET and MYND domain containing 3)
- PM20D1 (peptidase M20 domain containing 1)
- PLCB1 (phospholipase C beta 1)
- SEMA3A (semaphorin 3A)
- FTL (ferritin light chain)
- DOCK4 (dedicator of cytokinesis 4)
- SLC39A8 (solute carrier family 39 member 8)
- RASSF8 (Ras association domain family member 8)
- FN1 (fibronectin 1)
- NALF1 (NALCN channel auxiliary factor 1)
- PLEKHA5 (pleckstrin homology domain containing A5)
- SRGAP1 (SLIT-ROBO Rho GTPase activating protein 1)
- PDE10A (phosphodiesterase 10A)
- COL4A5 (collagen type IV alpha 5 chain)
- HSP90AA1 (heat shock protein 90 alpha family class A member 1)
- SLC38A2 (solute carrier family 38 member 2)
- RTN1 (reticulon 1)
- MYOF (myoferlin)
- ASH1L (ASH1 like histone lysine methyltransferase)
- SLC7A2 (solute carrier family 7 member 2)
- FTH1 (ferritin heavy chain 1)
- FNDC3B (fibronectin type III domain containing 3B)
- NRCAM (neuronal cell adhesion molecule)
- TMSB10 (thymosin beta 10)
- P3H2 (prolyl 3-hydroxylase 2)
- PTMA (prothymosin alpha)
- RPS6 (ribosomal protein S6)
- VCL (vinculin)
- MFF (mitochondrial fission factor)
- TFPI2 (tissue factor pathway inhibitor 2)
- PALLD (palladin, cytoskeletal associated protein)
- HSPD1 (heat shock protein family D (Hsp60) member 1)
- PABPC1 (poly(A) binding protein cytoplasmic 1)
- RPLP0 (ribosomal protein lateral stalk subunit P0)
- PHLDA1 (pleckstrin homology like domain family A member 1)
- NEK7 (NIMA related kinase 7)
- PITPNC1 (phosphatidylinositol transfer protein cytoplasmic 1)
- ZEB2 (zinc finger E-box binding homeobox 2)
- PDIA3 (protein disulfide isomerase family A member 3)
- PRKN (parkin RBR E3 ubiquitin protein ligase)
- RPLP1 (ribosomal protein lateral stalk subunit P1)
- MAML3 (mastermind like transcriptional coactivator 3)
- NUCKS1 (nuclear casein kinase and cyclin dependent kinase substrate 1)
- EPB41L3 (erythrocyte membrane protein band 4.1 like 3)
- CD109 (CD109 molecule)
- PTEN (phosphatase and tensin homolog)
- HERC4 (HECT and RLD domain containing E3 ubiquitin protein ligase 4)
- ANTXR1 (ANTXR cell adhesion molecule 1)
- ATP2B1 (ATPase plasma membrane Ca2+ transporting 1)
- GRAMD1B (GRAM domain containing 1B)
- BASP1 (brain abundant membrane attached signal protein 1)
- COL4A6 (collagen type IV alpha 6 chain)
- PDE3A (phosphodiesterase 3A)
- CTSC (cathepsin C)
- LOC112694756 (uncharaterized LOC112694756)
- TFPI (tissue factor pathway inhibitor)
- P4HB (prolyl 4-hydroxylase subunit beta)
- DPP10 (dipeptidyl peptidase like 10)
- PFN1 (profilin 1)
- PHLDB2 (pleckstrin homology like domain family B member 2)
- S100A6 (S100 calcium binding protein A6)
- RTN4 (reticulon 4)
- PBX1 (PBX homeobox 1)
- DCBLD2 (discoidin, CUB and LCCL domain containing 2)
- ACTG1 (actin gamma 1)
- TBC1D8 (TBC1 domain family member 8)
- RPL35A (ribosomal protein L35a)
- VDAC1 (voltage dependent anion channel 1)
- ENAH (ENAH actin regulator)
- SH3KBP1 (SH3 domain containing kinase binding protein 1)
- SLC44A1 (solute carrier family 44 member 1)
- JMJD1C (jumonji domain containing 1C)
- NTN4 (netrin 4)
- CSGALNACT1 (chondroitin sulfate N-acetylgalactosaminyltransferase 1)
- DOCK5 (dedicator of cytokinesis 5)
- RPS23 (ribosomal protein S23)
- PRKAA2 (protein kinase AMP-activated catalytic subunit alpha 2)
- DPYD (dihydropyrimidine dehydrogenase)
- MAP3K20 (mitogen-activated protein kinase kinase kinase 20)
- FNDC3A (fibronectin type III domain containing 3A)

Set: Bestatin_NCI-H460
Bestatin perturbation in NCI-H460 cell line (Tahoe Therapeutics)
